# Esr1 KO mouse GSE9371 sample 2430

Organism: Mus musculus
Source: Enrichr library Gene Perturbations from GEO
Set type: genes differentially expressed after knockdown, knockout, mutation or overexpression of the named gene
Resource: http://www.ncbi.nlm.nih.gov/geo/

Up-regulated or higher (356):
2010004M13Rik 2210016H18Rik 2310040G07Rik 2900054C01Rik 2900073C17Rik 4930588G05Rik 5430417C01RIK 5830443J22Rik 5930405F01Rik 5930427L02Rik 8430437O03Rik 9130004J05Rik 9130221J17Rik 9430034N14Rik 9430081I23Rik A230058F20Rik A430061O12Rik A530053G22Rik Abca3 Abcb8 Acaca Acot1 Acsf3 Acsm3 Acvrl1
Adat2 Adh1 Adh7 Adtrp Ahsp AI661384 Aifm2 Akap1 Akna Akr1c12 AL023008 Alb Amy1 Angptl3 Ankrd1 Anxa8 Apbb1 Apoa2 Aqp7 Asns Atl2 Atp2a3 Atp2b4 Atrip Bbs2
Bcdin3d Bdh1 Bmp4 Bmp6 Bmx Brf2 C1qtnf3 C4b C79242 C79607 C80012 C920008N22Rik Calml4 Carmil1 Casp1 Cbr3 Ccdc85b Cd46 Cd79b Cd99 Cdk5rap1 Cebpa Cebpzos Cep131 Ces1f
Chdh Cidec Clec10a Clec1b Clstn3 Clybl Cmbl Cnot9 Col8a2 Comp Coq6 Coq8b Cpn2 Cpt1c Cracr2b Creb5 Cth Ctnnbl1 Cxxc5 Cygb Cyp2b10 Cyp2e1 Cyp2f2 Cytl1 D130051D11Rik
D13Ertd666e D19Ertd409e D5Wsu152e D830025C05Rik D9Ertd292e Dbp Dchs1 Dennd1a Dgat2 Dmac2l Dop1a Dusp10 Dync2li1 E030024N20Rik E230008J23Rik Ebf2 Echdc3 Ecrg4 Egr1 Entpd4 Hlf Etfbkmt F5 Fabp1 Fam219b
Fam229b Fbxo21 Fbxo31 Fga Fhl2 Fmc1 Foxred1 Fxn Galnt15 Gc Gcdh Gipc2 Gkn3 Glb1l2 Gm13238 Gm15666 Gm15708 Gm19648 GM19773 GM20120 Gm3579 Gm8801 Gng7 Gnpat Gp9
Gpat3 Gpld1 Gsto2 Gstz1 Gypa Gys1 H2-Q10 H2-Q6 H4c3 Heg1 Hexd Hlx Hmces Hoxa7 Hoxb5 Hoxb5os Hp Hpse Hsd11b1 Ifit3 Igh-VJ558 Igkv6-23 Igkv8-30 Iglc3 Immp2l
Inafm1 Inmt Inpp5j Irf4 Irf6 Irs2 Isoc1 Isoc2b Itih2 Itpr3 Jph2 Junb Kank1 Kat8 Kdm8 Klhdc8b Klk10 Krt18 Kyat3 Ldhd Lefty1 Lipt2 Lmod1 LOC100503186 LOC553089
Lrg1 Lrrn4cl Fez1 Mal2 Map1b Med25 Med31 Mettl27 Mirlet7b Mme Mmp3 Mrps27 Mrs2 Mthfd1l Myl7 Mylip Myrip Ncln Nde1 Ndrg1 Nit2 Nlrx1 Nmnat3 Noa1 Nob1
Npy Nr1d1 Nrgn Ntn4 Nubpl Ocel1 Orai3 Orm1 Ormdl3 Ovca2 Paox Pccb Pcolce2 Pdia5 Pecam1 Per1 Per2 Pex11a Pfkfb3 Pik3ip1 Plcd3 Plcxd3 Plek Plekha2 Plekho1
Plet1os Pnck Pnpo Polg2 Poln Polr1b Polr1has Pon1 Ppara Ppm1m Ppnr Ppp1r15a Ppp2r3d Ppp6r1 Prkg1 Procr Ptcd1 Ptpn3 Ptrh1 Pus7 Pxmp2 Pycr3 Rab40c Ramp2 Rarb
Rasa3 Rasd1 Rasd2 Rbm45 Rdh13 Rgl3 Rgs18 Rgs2 Rmp24 Rnf125 Rps6kc1 Rsph9 Ruvbl2 S100b Selenbp1 Septin5 Serpina1a Serpina1c Sertad2 Aig1 Sft2d3 Sfxn1 Sgk2 Slc22a3 Slc4a1
Slc60a2-ps1 Slc6a7 Slc7a5 Smad6 Smim3 Snap29 Snta1 Sox18 Stap2 Stat5a Stbd1 Stmp1 Stx11 Suox Susd2 Taf1b Taf1c Tbc1d32 Tcap Tcea3 Tead3 Tef Tent5c Tes Thbs1
Tie1 Tmem192 Tmem37 Tmem45b Tns2 Tomm40 Tppp Trarg1 Trim67 Ttc19 Ttc23 Ttr Twist1 Txnip Ube2o Usp2 Vps37d Vwf Wnk4 Xirp1 Xlr3b Zbtb16 Zbtb7b Zfhx4 Zfp119a
Zfp12 Zfp395 Zfp652 Zfp775 Zfp930 Zfp939

Down-regulated or lower (244):
1110006E14RIK, 2010003K11Rik, 2610021A01Rik, 2810040C05Rik, 2900097C17RIK, 4921524J17Rik, 6030422H21Rik, 9230110I02Rik, A730009E18Rik, Acvr2a, Adamts9, Adamtsl2, Adprhl1, Agmat, Arf5, Arhgef3, As3mt, Asb5, Aspn, B430007K19RIK, B830007D08Rik, BB165335, BC037034, Bex1, Btnl9,
C1galt1, C230085N15Rik, Caap1, Cat, Ccdc25, Ccl19, Ccn1, Ccn2, Ccnb2, Ccne2, Cd3g, Cd52, Cd8b1, Cdh11, Ces2g, Cfh, Cilp, Cish, Clta, Cntn6, Col1a1, Col3a1, Col4a3, Corin, Cpxm1,
Cpz, Crispld1, Ctss, Cxcl14, Cyp4f16, Cyp51, D030029J20Rik, D15Ertd509e, D5Ertd798e, Dapk2, Dcaf13, Dcpp2, Dhdh, Dhrs7c, Dmxl1, Dnaja1, Dnajb9, Dnajc14, Dpp9, Dpt, Dse, Dsp, Dusp6, Dzank1, Efnb1,
Egln3, Eln, Elovl5, Enpp1, Epyc, Esr1, Fat4, Fbp1, Fbxo5, Fcrl2, Fkbp3, Gem, GM19831, Gm2897, Gm3150, Gm3373, Gm3893, Gm5859, Gm8615, Gpc3, Gpm6a, Grem2, Grsf1, Gtf2e2, Gvin1,
Gxylt2, H2-Q7, H2az1, Helz2, Hephl1, Higd1b, Higd1c, Hivep1, Hsd17b4, Hsp90b1, Hspa8, Hsph1, Idi1, Igf1, Igfbp3, Il2rg, Itgb8, Kazald1, Kbtbd7, Kcna1, Kcnab1, Kcnb1, Kdr, Kif7, Klhl2,
Klhl41, Klhl9, Krt7, Lamc3, Lipo1, LOC100048884, LOC100504949, LOC100505062, Lratd1, Lrrn4, Lsm14b, Lsm5, Ltc4s, Lum, Ly75, Ly96, Lypd8l, Mageh1, Map3k8, Marcksl1, Matn2, Max, Mex3c, Mki67, Mmp15,
Mrc1, Mtrf1l, Mup7, Myb, Mybpc3, Myef2, Myl2, Myl3, Naa25, Net1, Ngp, Nnt, Npas2, Npas4, Nrep, Oasl2, Obscn, Odc1, Oxsr1, P2ry10, P4ha1, P4ha2, Pbk, Pdgfc, Perp,
Pfdn4, Pfkfb4, Pfn1, Pgm3, Phlda1, Pigo, Pigp, Pik3r1, Plac9, Ppil4, Ppm1e, Ppp1cb, Ppp1r14c, Rasgrp3, Rasl11b, Rbbp9, Rbm28, Rdx, Rnd3, Robo4, Rpl31, Rraga, Rrm2, S100a9, Sap30,
Serpinb6b, Serpinh1, Sertad4, Sfrp2, Sgk1, Sh2d1a, Slc31a1, Slc33a1, Slc39a8, Slc46a1, Slc4a10, Smpdl3a, Snrnp40, Sorcs2, Sp3, Sphkap, Spmip11, Stmn1, Taf11, Tdp2, Tgtp1, Timp1, Tmem123, Tmem254, Tmem268,
Tmt1a2, Tnfaip6, Tnfrsf11b, Tnfrsf12a, Tob1, Trav9d-3, Tuba1a, Tubb2b, Tvp23b, Tyrobp, Unc45b, Upk3b, Usp18, Ybx2, Zcchc10, Zdhhc23, Zfp317, Zfp420, Zfp770

Study: GSE9371
